Organism: Homo sapiens
Source: Enrichr library LINCS L1000 Chem Pert
Set type: genes differentially expressed after treatment with a drug or compound
Resource: https://clue.io/

Up-regulated or higher (118):
- ABHD4 (abhydrolase domain containing 4, N-acyl phospholipase B)
- ACAT2 (acetyl-CoA acetyltransferase 2)
- ADGRG2 (adhesion G protein-coupled receptor G2)
- ADIRF (adipogenesis regulatory factor)
- AGR2 (anterior gradient 2, protein disulphide isomerase family member)
- AHNAK (AHNAK nucleoprotein)
- AHNAK2 (AHNAK nucleoprotein 2)
- ANG (angiogenin)
- ANK3 (ankyrin 3)
- ANXA4 (annexin A4)
- ATP2B4 (ATPase plasma membrane Ca2+ transporting 4)
- ATP8B1 (ATPase phospholipid transporting 8B1)
- BASP1 (brain abundant membrane attached signal protein 1)
- BNIP3L (BCL2 interacting protein 3 like)
- BTG1 (BTG anti-proliferation factor 1)
- C1RL (complement C1r subcomponent like)
- CCNG2 (cyclin G2)
- CD59 (CD59 molecule (CD59 blood group))
- CDK19 (cyclin dependent kinase 19)
- CEACAM6 (CEA cell adhesion molecule 6)
- CFB (complement factor B)
- CFD (complement factor D)
- CFLAR (CASP8 and FADD like apoptosis regulator)
- CLU (clusterin)
- COMT (catechol-O-methyltransferase)
- CRIP1 (cysteine rich protein 1)
- CXCR4 (C-X-C motif chemokine receptor 4)
- CYP51A1 (cytochrome P450 family 51 subfamily A member 1)
- DAPK1 (death associated protein kinase 1)
- DBI (diazepam binding inhibitor, acyl-CoA binding protein)
- DHCR24 (24-dehydrocholesterol reductase)
- DHCR7 (7-dehydrocholesterol reductase)
- DNAJB2 (DnaJ heat shock protein family (Hsp40) member B2)
- DOCK9 (dedicator of cytokinesis 9)
- DUSP3 (dual specificity phosphatase 3)
- EBP (EBP cholestenol delta-isomerase)
- EPHA3 (EPH receptor A3)
- ETS2 (ETS proto-oncogene 2, transcription factor)
- FADS1 (fatty acid desaturase 1)
- FADS2 (fatty acid desaturase 2)
- FASN (fatty acid synthase)
- FDFT1 (farnesyl-diphosphate farnesyltransferase 1)
- FDPS (farnesyl diphosphate synthase)
- FGB (fibrinogen beta chain)
- FGG (fibrinogen gamma chain)
- FN1 (fibronectin 1)
- FOLR1 (folate receptor alpha)
- FOXO3 (forkhead box O3)
- GLRX (glutaredoxin)
- GM2A (ganglioside GM2 activator)
- GPX3 (glutathione peroxidase 3)
- GPX4 (glutathione peroxidase 4)
- GRN (granulin precursor)
- GSN (gelsolin)
- GUSBP3 (GUSB pseudogene 3)
- HMGCR (3-hydroxy-3-methylglutaryl-CoA reductase)
- HMGCS1 (3-hydroxy-3-methylglutaryl-CoA synthase 1)
- HMOX1 (heme oxygenase 1)
- IDH1 (isocitrate dehydrogenase (NADP(+)) 1)
- IDI1 (isopentenyl-diphosphate delta isomerase 1)
- IDS (iduronate 2-sulfatase)
- IFITM1 (interferon induced transmembrane protein 1)
- INSIG1 (insulin induced gene 1)
- LAMP2 (lysosome associated membrane protein 2)
- LDLR (low density lipoprotein receptor)
- LPIN1 (lipin 1)
- LRRC1 (leucine rich repeat containing 1)
- LSS (lanosterol synthase)
- LXN (latexin)
- MAGEA3 (MAGE family member A3)
- MAGEA6 (MAGE family member A6)
- MAP7 (microtubule associated protein 7)
- ME1 (malic enzyme 1)
- MGLL (monoglyceride lipase)
- MGST3 (microsomal glutathione S-transferase 3)
- MME (membrane metalloendopeptidase)
- MSMO1 (methylsterol monooxygenase 1)
- MVP (major vault protein)
- NNMT (nicotinamide N-methyltransferase)
- NPC1 (NPC intracellular cholesterol transporter 1)
- NPIPB3 (nuclear pore complex interacting protein family member B3)
- NUPR1 (nuclear protein 1, transcriptional regulator)
- OPTN (optineurin)
- ORAI3 (ORAI calcium release-activated calcium modulator 3)
- PROM1 (prominin 1)
- PTGIS (prostaglandin I2 synthase)
- PXMP2 (peroxisomal membrane protein 2)
- QPCT (glutaminyl-peptide cyclotransferase)
- RAB9A (RAB9A, member RAS oncogene family)
- RASSF2 (Ras association domain family member 2)
- RGS1 (regulator of G protein signaling 1)
- RNASE4 (ribonuclease A family member 4)
- RPS4Y1 (ribosomal protein S4 Y-linked 1)
- SC5D (sterol-C5-desaturase)
- SCD (stearoyl-CoA desaturase)
- SH3BGRL (SH3 domain binding glutamate rich protein like)
- SIK1 (salt inducible kinase 1)
- SLC16A4 (solute carrier family 16 member 4)
- SLC1A1 (solute carrier family 1 member 1)
- SLC67A1 (solute carrier family 67 member 1)
- SLCO4C1 (solute carrier organic anion transporter family member 4C1)
- SOD2 (superoxide dismutase 2)
- SOX4 (SRY-box transcription factor 4)
- SQLE (squalene epoxidase)
- SREBF2 (sterol regulatory element binding transcription factor 2)
- ST6GAL1 (ST6 beta-galactoside alpha-2,6-sialyltransferase 1)
- STXBP1 (syntaxin binding protein 1)
- SYNE2 (spectrin repeat containing nuclear envelope protein 2)
- TFPI (tissue factor pathway inhibitor)
- TGM2 (transglutaminase 2)
- TM4SF1 (transmembrane 4 L six family member 1)
- TSC22D3 (TSC22 domain family member 3)
- TUBA1A (tubulin alpha 1a)
- VAT1 (vesicle amine transport 1)
- VNN1 (vanin 1)
- YPEL5 (yippee like 5)
- ZNF264 (zinc finger protein 264)
- ZNF652 (zinc finger protein 652)

Down-regulated or lower (82):
ABCE1 AKR1C3 ANP32A ASNS BLMH BUB1 CCNA2 CDC25A CDK1 CEP55 CXCL14 CXCL8 DDX10 DLGAP5 DLK1 DSCC1 DTL ENC1 EZH2 FEN1 FKBP11 GOLM1 GRIA2 GTPBP8 H4C3
HLA-DQA1 HLA-DQB1 IARS1 IFRD2 IGFBP5 IGKC IGL IGLL1 ILF2 ITGA6 KIF20A LEF1 LGR5 LRIG1 LSM6 MCM10 MCM6 MELK MYBL2 MYBPC1 NME1 NOLC1 NOP16 NPM3 NPTX2
NR2F1 NUSAP1 OLFM4 PAICS PARP2 PBK PDSS1 PLK1 POLE2 POLR3K PPIF PRPF4 PRSS2 PSAT1 RFC3 RFC5 RGS4 RHOBTB3 RRM2 RUVBL1 SLC7A1 SMAD1 SPDL1 SRM SUPV3L1
TCL1A TMX2 VCPKMT VRK1 WT1 ZEB1 ZWINT

Gene list: LJP005 MCF10A 24H-NVP-AEW541-10
